Gene set: CPC008 VCAP 24H-dm-55-3 brd-k81592585-10.0
Species: Homo sapiens
Database: Enrichr library LINCS L1000 Chem Pert
Set type: genes differentially expressed after treatment with a drug or compound
Resource: https://clue.io/

Up-regulated or higher (15):
- ABCA1 (ATP binding cassette subfamily A member 1)
- ABCE1 (ATP binding cassette subfamily E member 1)
- ANAPC5 (anaphase promoting complex subunit 5)
- ASRGL1 (asparaginase and isoaspartyl peptidase 1)
- CDHR1 (cadherin related family member 1)
- CHRDL1 (chordin like 1)
- ETHE1 (ETHE1 persulfide dioxygenase)
- GHR (growth hormone receptor)
- GNB5 (G protein subunit beta 5)
- HSPA1A (heat shock protein family A (Hsp70) member 1A)
- NAXD (NAD(P)HX dehydratase)
- NOTCH1 (notch receptor 1)
- PPIG (peptidylprolyl isomerase G)
- SNCA (synuclein alpha)
- SPP1 (secreted phosphoprotein 1)

Down-regulated or lower (25):
RPA1, EDA2R, ZNHIT6, SLC3A2, ABCC6, ZNHIT3, SERPINA6, WSB2, PLXNA1, ZNHIT2, ZNF79, PKLR, REEP4, ZNF783, RPL18, GNAT1, SOX11, SLC22A1, RREB1, LDB3, ATP1B1, GM2A, KCNS3, NPEPL1, SSTR3
